Organism: Homo sapiens
Source: Harmonizome dataset LINCS L1000 CMAP CRISPR Knockout Consensus Signatures
Set type: gene perturbation
Association: gene-gene associations by differential expression of gene A following perturbation of gene B
Measurement: gene expression by L1000 assay

Increased expression (250):
MEF2C, PEG3, NFKBIE, LAMP5, SLC38A1, ACTA1, SCGB2A1, TNNT1, LMO2, SCGB1D2, ADIRF, WT1, CD93, ZFPM2, OLFM1, KLHL41, CLEC2B, CA2, RNASE1, ACKR3, PDGFRL, MYL2, RASSF2, SPARCL1, PPP1R16B,
GAS1, TNNC2, SST, SCNN1A, SCGB2A2, PBX1, CKM, MYOT, OGN, INAVA, RGS5, IER5, MEIS1, CCN2, PDGFD, TNNC1, GPRC5B, CYP4B1, CLU, ADGRG2, OLFML2A, ASS1, TPM3, MUC16, TFF3,
PODXL, MATN2, MYH2, MYL1, PLAAT3, LY6E, TNNI2, CPE, KRT23, EEF1A2, RFTN1, RGCC, THBS4, CDH5, VWF, MB, INSR, MTUS1, FBXO21, AMIGO2, CLEC11A, TNNI1, OXA1L, LDB3, CSRP3,
LOXL2, MMP2, CLIC5, ARHGAP29, CTSH, TTN, ANGPT2, MYL11, ASPN, SMPX, THY1, MYBPC1, HOPX, SYT1, CYRIA, CILP, TFF1, TACC1, PDLIM5, KLF6, DTX4, FYCO1, EFHD1, TNS3, TMPRSS4,
BID, MYBPC2, CRIP1, SMAD3, SAMD4A, ASRGL1, EMX2, NXN, MBL2, PROM1, GPR183, CTSA, CHST1, ATP2A2, AGR2, TBX3, PTGER4, MXRA5, FILIP1L, ADCY9, SLN, PPP1R13B, MYOZ2, ANKRD11, ENO3,
SELE, PDLIM3, C3, MPZL2, KCNE4, MMP10, LGALS1, BRD4, CDH11, MYRF, PDZD2, CHGB, MECOM, ITPKB, TNFRSF10B, ABCG1, CYP26B1, DUSP4, NR4A2, SCUBE2, FCGBP, CPM, DOCK9, VEGFA, FLT1,
SNAP25, CCL4, VASH1, PABPC4, PDE4B, ATP1A1, PLN, EREG, PLVAP, KRT81, CD40, G0S2, COL6A2, UCP2, MYH9, C14orf132, SLC23A2, EGR1, NID1, SLC7A11, CBX6, ALOX5AP, RYR1, DACH1, LIMCH1,
DAAM2, RPS4Y1, KDR, APOD, COL14A1, MUC5B, NPIPB3, SLC7A5, MSLN, GREB1, ADGRF5, GLG1, PYGM, ACTN2, RPS6KA2, ITM2A, ITGB2, MEG3, ATP6V1B1, SOBP, CENPE, FMOD, OLFML2B, NFKB1, RTN2,
PTPRE, DHRS2, LAT2, COX7A1, SCRIB, MX1, BLTP2, KLF5, SPRED2, LAPTM5, PLAT, UGT2B17, HSPB8, EGR3, ISLR, KLK5, CD200, HBEGF, PTGER2, FZD10, CCNA2, RIN2, ETS2, ACO2, TMEM184B,
NCALD, KIAA0930, COL6A1, PLA2G4C, TNFAIP2, COL15A1, TGFB1, CX3CR1, TCIM, EHD4, SEMA6A, ACADVL, GAB2, SERPINB8, GOLGA8A, DST, MCAM, NPIPA1, NDRG2, PSAP, SH3BP4, NEFH, SOX17, DZIP1, MYH1

Decreased expression (249):
ADI1, LTF, CYP1B1, ZNF589, IKBKE, PERP, F12, CIAO3, AKR1C2, KRT15, CD52, AKR1C3, SIRT3, S100A8, POLR2D, SERPINA3, CETN2, KRT5, CASP10, TFPI, FGG, SLC25A14, POLE2, MYB, AKR1C1,
SPTSSA, ITGBL1, MAD2L1, DPYD, CEMIP, NIBAN1, PSMD10, NT5DC2, AHSG, APOB, JCHAIN, MAGEA3, SFTPA2, SERPINB1, MME, NME4, CKS2, TCL1A, AK4, LEF1, NPM3, SPOCK1, STK26, NDFIP1, ANGPT1,
SERPINE2, CD38, SMYD2, CAMP, POSTN, GLS, CASP8, DCXR, C4BPA, EAPP, CHST2, EHHADH, MPO, APOA2, UBB, TXNDC9, TPD52L1, EFEMP1, S100A7, SERPINA1, SRBD1, TFDP2, SLC15A2, TUBB2A, FGB,
SCGB1A1, MSH2, PLBD1, KRT6B, AMACR, SFTPB, RUBCNL, PLS1, FABP7, SPRR2B, GABRP, CENPU, BBOF1, MPP1, AZF1, PAQR3, HPX, DCK, MOXD1, GSAP, ALOX5, TWF1, TLK1, NQO1, DNAJC6,
CPA3, TM4SF1, NUDT11, SPRR1B, TM4SF4, PCOLCE2, FOXC1, NOTCH2, TCL1B, MZB1, APOA1, ITIH2, PGGHG, NUDT1, BTF3P11, VAV3, DLEU1, HAS2, SCD, NHERF1, RBM3, DUT, PRR7, SINHCAF, SLC1A1,
SPRR3, HDDC2, PLEKHF2, LTBP1, ARHGAP12, RGS2, LYL1, ABI1, S100A9, BPGM, HBD, SEPTIN6, ARL4A, ADD3, MAT2B, ACAT2, HACD1, APOC1, AKR1B10, MSMO1, PDGFC, F5, CD59, PKP1, PGD,
KRT6A, RB1, MTMR1, CXCL12, HOXA10, DECR2, IL2RG, SMAGP, APOH, DIPK1A, ZBTB18, RPS5, CYP2E1, NPR3, SAXO6, ANXA1, HMGN4, ZNF107, DHCR24, LIMS2, SSBP3, STAC, BIN2, RAB32, BCAS3,
RXYLT1, C4BPB, FGA, ALG6, FST, SMS, LEPR, RMI1, NBAS, HMGB2, MAN1A1, RAP1B, SERP1, SLC27A5, RRAS, TMC5, PTPRCAP, MBIP, GNAS, BIRC5, WNT5B, CRYL1, PTTG1, CCNE2, RAD23B,
SDHAF3, IL27RA, NFE2L2, ATP13A3, IRF4, FMO5, OSBPL10, TDO2, DNASE1L3, BACH1, MCOLN1, ACTL6A, DSP, NEK2, HSD17B11, PAK2, PSMB3, MAGEA12, ITIH3, PRKCA, LYZ, DENND1B, MSRB1, ASXL2, FMO2,
DEF8, METAP1, CRNN, DYRK3, COMMD3, GRK6, IL17RB, SCN3A, CHPT1, TPK1, CIB1, SOCS1, ASB13, ELF3, SLC47A1, ATP7B, STAM, SLC17A9, SPRR1A, MALL, TLK2, ELL2, LRRC61, AP3B1

Gene list: PLXDC1
plexin domain containing 1.  (NCBI Entrez Gene Database, 57125)
Link: https://ncbi.nlm.nih.gov/gene/57125
